Organism: Homo sapiens
Source: Harmonizome dataset Tahoe Therapeutics Tahoe 100M Perturbation Atlas
Set type: drug perturbation
Association: gene-drug perturbation associations by differential expression of gene following drug perturbation
Measurement: gene expression by RNA-seq

Increased expression (100):
FTH1, KRT20, LOC102724023, MYH14, EXT1, LMO7, SERPINA1, FRY, FOSB, RPS6, AGAP1, TMC5, EGR1, ERN1, ITPKC, PRKN, IMMP2L, IGF2BP2, TRIB1, PDLIM5, CYP3A5, ZSWIM6, AFF1, EZR, TJP1,
HIVEP2, SMAD3, TPT1, NCEH1, EXPH5, TNFRSF21, ERRFI1, PITPNC1, NEBL, ABTB2, FNDC3B, ATXN1, VEGFA, RHPN2, SRRM2, INTS6, NCOR2, EEPD1, PGCKA1, TRAPPC9, PPARD, HKDC1, SNTB1, BAIAP2L1, MCL1,
PDE4D, ZC3HAV1, RNF213, GOLGB1, PTPRK, ACTG1, FHL2, FBXO11, APLP2, PELI1, N4BP2L2, PPP1R15A, EPB41L5, SIK3, FOXP1, MACC1, SGMS2, TLE4, PDXDC1, GCLC, CUX1, RPL13A, OCLN, JMJD1C, EPS8,
CYSTM1, EMP1, MARCHF3, IFIT2, ATF3, TNS1, KLK10, RPS12, LCN2, SLC2A1, JUN, GCNT3, RND3, LARP1B, LIMCH1, POF1B, NTN4, ADIPOR2, CLDN4, LIPH, B2M, GAREM1, CCNYL1, MPHOSPH8, SOX4

Decreased expression (100):
AHNAK, LYZ, FTL, TXNRD1, RAD21, SLC45A4, LDHA, ARL6IP1, GAPDH, HSPA5, GARS1, YWHAZ, KMT2C, MKI67, TOP2A, PABPC1, HSP90AB1, NF1, USP3, KDM3A, PAN3, PTK2, BIRC6, CENPF, GOLGA4,
COG5, PTMA, WWC1, ANLN, RPL19, HSP90B1, MAP3K2, ITGB1, PARP4, RPS24, NUCKS1, PIK3C2A, OGA, ZMYM2, NBEAL1, EPCAM, TMEM123, ABLIM1, CLTC, NPM1, TFRC, SQSTM1, CD164, NIPBL, TEAD1,
UBR5, PTBP3, RPLP0, RPL12, PUM2, CKAP2, MARCHF6, YBX1, HNRNPA2B1, XPO1, PYGB, HMGA1, EIF4G2, PPP6R3, PGK1, PRRC2C, ARPC2, PERP, UBE2K, RPL18, MMP7, AP2B1, TPI1, TM9SF3, HSPD1,
SMC4, S100A10, NUSAP1, PICALM, TPX2, RICTOR, CALR, RPS21, FAM135A, SLC12A2, KRT8, KIAA0232, LNX2, NAP1L1, PSME4, RBM39, PNISR, CKAP5, DLG1, NCOR1, NFIA, HNRNPH1, IQGAP1, RAB10, ZDHHC20

Gene list: Cysteamine (hydrochloride)_HT-29
Cysteamine (hydrochloride) perturbation in HT-29 cell line (Tahoe Therapeutics)
